Organism: Homo sapiens
Source: Enrichr library LINCS L1000 Chem Pert
Set type: genes differentially expressed after treatment with a drug or compound
Resource: https://clue.io/

Up-regulated or higher (23):
- PPP2R1B (protein phosphatase 2 scaffold subunit Abeta)
- AAGAB (alpha and gamma adaptin binding protein)
- CDC45 (cell division cycle 45)
- ATP6V0E1 (ATPase H+ transporting V0 subunit e1)
- CTRB2 (chymotrypsinogen B2)
- CD320 (CD320 molecule)
- PTK2B (protein tyrosine kinase 2 beta)
- ASB4 (ankyrin repeat and SOCS box containing 4)
- CDV3 (CDV3 homolog)
- CD8B (CD8 subunit beta)
- KNG1 (kininogen 1)
- CHML (CHM like Rab escort protein)
- CDC42SE1 (CDC42 small effector 1)
- FZD1 (frizzled class receptor 1)
- APOBR (apolipoprotein B receptor)
- CASP6 (caspase 6)
- DDX18 (DEAD-box helicase 18)
- FGFR4 (fibroblast growth factor receptor 4)
- EML3 (EMAP like 3)
- HSPH1 (heat shock protein family H (Hsp110) member 1)
- MELK (maternal embryonic leucine zipper kinase)
- NTRK2 (neurotrophic receptor tyrosine kinase 2)
- DNAJB4 (DnaJ heat shock protein family (Hsp40) member B4)

Down-regulated or lower (14):
ADCK2, ADSS2, APOE, ASPH, BTF3P11, C2CD2, CBLB, DPYD, HFE, HTR3A, HUS1, MFNG, NR2F6, PRAMEF11

Gene list: CPC008 A375 6H-ncgc00238427-01-10.0
